Organism: Homo sapiens
Source: KEA3, kinase perturbations GEO library
Content: genes that change after a single kinase is perturbed (GEO study)

Genes (371):
ABCA11P, ABHD17B, ABRAXAS2, ACSL4, ACTR3B, ADAM10, ADAT1, ADPRM, ADSS2, ADTRP, AFF4, AGPAT3, AGPS, AIDA, AKT2, ALDH18A1, ANKFY1, ANKRD36, AP1AR, APOBEC3G, ARFIP1, ARHGAP12, ARHGDIA, ASAP1, ATF2,
ATP13A3, ATP6V1C1, BACH1, BAG2, BCAT1, BCL2L1, BCLAF1, BET1L, BMAL1, BORA, BRAF, BRWD1, BTBD3, BTN3A3, C1orf56, C3orf52, C9ORF38, CAPN15, CASD1, CASP8AP2, CBFB, CBLL1, CCDC91, CCNG2, CCNK,
CCNT2, CD164, CD46, CDK17, CDK6, CENPA, CEP55, CHD1, CHEK1, CHM, CLDN1, CLIC4, CLK1, CNTN1, COPA, COX20, CPD, CPED1, CRIP2, CRY1, CSAD, CUL4B, CYBRD1, CYP27B1, DCAF17,
DCBLD2, DCPH1, DCTN4, DCUN1D4, DDX3X, DEPDC1, DHX9, DIXDC1, DLG1, DLK2, DNAJB4, DNAJC10, DNAJC3, DOCK4, DPY19L2P2, DPY19L4, DSPP, EDC3, EGFL6, EHF, EIF2S3, ELK3, ELMO2, ELOVL6, EML4,
EOGT, EPB41L2, EPCAM, EPS8, ERAP2, ERO1A, ERO1B, ETNK1, ETS1, EXOC5, EXTL2, F2R, FAAP24, FAP, FBXO38, FER, FERRY3, FGFR3, FHL1, FKBP5, FNBP4, FNDC3A, FNTB, FOXJ3, FRS2,
G3BP2, GABPA, GALNT4, GCNT1, GDAP1, GJA5, GJC1, GLUL, GMCL1, GNA13, GNS, GOLGA8A, GOLGA8B, GOLGA8H, GPD2, GPHN, GPR176, GPR39, GSN, GTF2H4, GTF2I, GUF1, HAUS3, HAUS6, HCAR3,
HIPK3, HSF1, HSF2, IFI35, IKZF5, IL13RA1, IL33, IL6ST, IMPA1, IPO8, IREB2, ISOC1, ITGB2, ITGB4, ITGB6, KCTD20, KCTD3, KIF11, KIF16B, KIF20A, KITLG, KLHL11, KLHL7, KPNA4, LARP4,
LEPR, LIN7C, LINC00339, LMAN1, LNPEP, LOC100131510, LOC202181, LPAR3, LRP12, LRP2, LXN, MAD2L1, MAN1A1, MANEA, MAP3K2, MAP4K3, MAP4K5, MAPK14, MAT2A, MBNL2, MBTPS2, MCAT, MCOLN3, MCPH1, MED17,
MED4, MET, METTL16, MFSD6, MICAL2, MOCS3, MXD1, NDC1, NEAT1, NEK2, NEMP1, NFYA, NFYB, NNT, NPL, NTM, NUBPL, NUDT21, NUS1, NUS1P3, NXT2, OAS2, OSGEPL1, OSMR, PALS1,
PAQR3, PARPBP, PCDHGA3, PCDHGB5, PCDHGC3, PCNX4, PCYT1A, PDCD1LG2, PDSS2, PHTF2, PIK3CA, PKP2, PLK4, POLI, POLR3G, PPIP5K2, PPP4R3A, PRKAA1, PRKD3, PRP4K, PRPF38B, PRR5L, PRRG1, PTBP3, PTER,
PTHLH, PTPN11, PTPN12, PTPN14, PTPRE, PXN, R3HCC1L, RAB23, RAB3B, RAB6A, RAB8B, RABEP1, RABL2A, RB1, RCBTB1, REV1, RFC3, RFX1, RFX7, RGCC, RNF170, RNF6, RNGTT, RPRD1A, RPS4XP6,
RRN3P2, RSAD2, RSBN1, RSRP1, SACS, SAMHD1, SC5D, SCARB2, SCD, SCHIP1, SCYL2, SEC23IP, SEMA3C, SGCB, SGK3, SGPP1, SH3PXD2A, SHCBP1, SKP2, SLC18A2, SLC25A32, SLC38A6, SLC4A7, SLC6A15, SLC7A8,
SLC9D1, SLFN12, SMG1, SMN2, SNAP23, SNHG14, SPAST, SPRED2, SPRING1, SRSF10, SS18, SS18L1, ST6GALNAC4, STX3, TAF9B, TASOR2, TBCCD1, TGFBR1, TGFBR2, THBS1, TIMM10B, TM9SF4, TMED2, TMEM259, TMEM267,
TMOD3, TMPO, TNFRSF10B, TP63, TPP1, TRIM23, TRIM25, TSEN2, TTC33, TTI1, TUBG2, TWSG1, UBE2W, UEVLD, URB2, USP10, USP27X, USP32, USP9Y, UTRN, VASH2, VCPKMT, VPS26C, VWA8, WASL,
WNT5A, YOD1, ZBTB6, ZFR, ZFX, ZFY, ZFYVE21, ZNF136, ZNF177, ZNF267, ZNF273, ZNF322P1, ZNF343, ZNF468, ZNF480, ZNF516, ZNF557, ZNF675, ZNF767P, ZNF780A, ZWILCH

Set: EPHB2 DRUGACTIVATION HUMAN GSE26523 SAMPLE 1990
